LJP006 MCF7 3H-mitoxantrone-10
Homo sapiens, Enrichr library LINCS L1000 Chem Pert

Set type: genes differentially expressed after treatment with a drug or compound
Resource: https://clue.io/

Up-regulated or higher (44):
TMEM47, AKR1B1, NDN, PLCB4, CHMP6, ZSCAN18, ARHGEF40, TFPI2, RNASE4, AEBP1, EPCAM, PNKP, ALDH1A3, FKBP1B, SH3BGR, CRYAB, UCHL1, CDH1, RGS2, KCTD12, IGFBP7, CALD1, SLC4A4, VIM, TLR4,
NOTCH1, BACE2, THBS1, SEMA3C, SCGB1A1, XAF1, SRPX, PRKAG2, FHOD3, NRG1, TSPAN6, INHBA, TUSC3, TSPAN13, TNS1, VCAN, TSPAN8, PNMA8A, TMEM100

Down-regulated or lower (52):
- ARID5B (AT-rich interaction domain 5B)
- CA12 (carbonic anhydrase 12)
- CCNE2 (cyclin E2)
- CCNF (cyclin F)
- CDC25A (cell division cycle 25A)
- CDC42EP4 (CDC42 effector protein 4)
- CDKN2C (cyclin dependent kinase inhibitor 2C)
- CEBPA (CCAAT enhancer binding protein alpha)
- CITED2 (Cbp/p300 interacting transactivator with ED-rich tail 2)
- CLU (clusterin)
- DDIT4 (DNA damage inducible transcript 4)
- DNAJB1 (DnaJ heat shock protein family (Hsp40) member B1)
- DUSP4 (dual specificity phosphatase 4)
- DUSP5 (dual specificity phosphatase 5)
- EGR3 (early growth response 3)
- EIF5 (eukaryotic translation initiation factor 5)
- ESR1 (estrogen receptor 1)
- GAB2 (GRB2 associated binding protein 2)
- GATA2 (GATA binding protein 2)
- GATA3 (GATA binding protein 3)
- GNAS (GNAS complex locus)
- HSPA6 (heat shock protein family A (Hsp70) member 6)
- HSPA8 (heat shock protein family A (Hsp70) member 8)
- IER2 (immediate early response 2)
- IER3 (immediate early response 3)
- IER5 (immediate early response 5)
- JUN (Jun proto-oncogene, AP-1 transcription factor subunit)
- KAT6B (lysine acetyltransferase 6B)
- MCL1 (MCL1 apoptosis regulator, BCL2 family member)
- MEF2C (myocyte enhancer factor 2C)
- MSX1 (msh homeobox 1)
- MYC (MYC proto-oncogene, bHLH transcription factor)
- NCK1 (NCK adaptor protein 1)
- NET1 (neuroepithelial cell transforming 1)
- NFIL3 (nuclear factor, interleukin 3 regulated)
- NFKBIA (NFKB inhibitor alpha)
- PIK3R1 (phosphoinositide-3-kinase regulatory subunit 1)
- PLPP3 (phospholipid phosphatase 3)
- PRR15L (proline rich 15 like)
- RHOB (ras homolog family member B)
- RPP38 (ribonuclease P/MRP subunit p38)
- SCGB1D2 (secretoglobin family 1D member 2)
- SCGB2A1 (secretoglobin family 2A member 1)
- SCGB2A2 (secretoglobin family 2A member 2)
- SGK1 (serum/glucocorticoid regulated kinase 1)
- SLC2A5 (solute carrier family 2 member 5)
- SLC30A1 (solute carrier family 30 member 1)
- SMAD1 (SMAD family member 1)
- SPRY1 (sprouty RTK signaling antagonist 1)
- TFRC (transferrin receptor)
- TIPARP (TCDD inducible poly(ADP-ribose) polymerase)
- TM4SF1 (transmembrane 4 L six family member 1)
